CPC013 PC3 24H-hy-11009-10.0
Homo sapiens, Enrichr library LINCS L1000 Chem Pert

Set type: genes differentially expressed after treatment with a drug or compound
Resource: https://clue.io/

Up-regulated or higher (63):
APOA1, ATOSB, ATP2A3, BRAP, C6orf62, CCND2, CCR1, CLCNKB, COCH, CTBP2, CYP2W1, EID1, EPS15, FAM234B, GNA11, GNG5, HSPG2, IL17RC, IQCH, ITGB3, ITGBL1, ITIH4, KCNS3, KIF15, KLK13,
KLRC3, KRT4, KRT6B, L1CAM, LILRB3, LMX1B, LOC145678, LOX, MRPL24, MTMR7, NFX1, NOX4, NPAS1, NPBWR2, NR2F6, OGFOD1, PDPK1, PIGF, PMP22, PMPCA, PNLIPRP2, PPID, PPP6R1, RAB11FIP2, RARB,
RBM42, RTN3, SERPINA6, SHTN1, ST3GAL6, TM9SF1, VIPAS39, ZFAND5, ZNF783, ZNF79, ZNHIT2, ZNHIT3, ZNHIT6

Down-regulated or lower (52):
LRP10, CAT, C2CD2, F7, CLEC4M, RAI14, ARID4B, LINC00574, NUP93, ARPC2, FAM149B1, ARL4C, DNAI2, RBM6, HIKESHI, CREB3L1, CALM1, CCL5, CEP83, ABCA6, METRN, PARP1, EEF1D, CNOT4, HLTF,
AP3S2, CCHCR1, EIF4E2, CTSE, IKBKE, ATP6V1D, DAG1, SOX11, CCL18, ZNF586, ABCA5, ASIC3, AMACR, FGFR2, TMCO1, INPP1, AQP1, PTPRK, PPAT, BECN1, PIN1, PHGDH, ARHGEF3, CDC40, ARPP19,
HLF, CD86
